# REEP2

Organism: Homo sapiens
Source: CM4AI KOLF21J CRISPRi Gene Perturbation Atlas, Harmonizome

Up-regulated genes (225):
RPH3A, MAP2K1, CDHR1, KLLN, PACRG, NOBOX, LY6G6C, ANKRD37, ZIC4, ADAT3, TMEM184A, ING2, TMEM86B, GBP6, CYFIP2, MT1G, PRF1, GH1, DVL1, IL21R, C6orf118, EIF3CL, FCN3, FAM151A, FKBP6,
CLEC20A, ZMYND12, POTEC, TANC2, F2RL3, GET4, ACHE, DUOXA2, DNAJC15, EXOC3L1, MC5R, HLF, PABPC4L, CARD6, OR2B6, ANKS4B, CLCF1, SHD, RXRB, DNAH10, GRIN1, KCNS1, AMIGO3, TMEM215, MSX1,
PFKFB1, FLRT3, AEN, GNRH1, SHCBP1L, ZMAT5, EVPL, PROC, FITM1, CD52, AGMAT, ZNF99, LY6K, BASP1, TRIM9, UPK3B, CSNK2A1, MEIG1, DRC1, NFILZ, TCF12, GOLGA6A, SPMIP10, SFTPB, NR5A2,
ANKRD62, PRR35, PLAC8, SEPTIN12, HK3, ZNF319, YEATS2, MEOX2, OR6F1, OR56A5, ANXA13, OR2A7, PBDC1, ADGRE3, RETNLB, EDN3, COX19, HNRNPH1, FERMT3, ACTG2, LMOD3, GPR150, SULT6B1, GBX2, DENND2D,
MACROD2, PROZ, GRHL3, TCP11L2, TBX15, RAB8B, GNGT2, GPR37L1, NTF4, P2RY11, CDH5, RAD51D, GSDMA, ATP5F1D, LRRK1, DDRGK1, ZNF33A, IL33, MT1H, HAGHL, NDUFS2, POLG2, CRNKL1, CSTB, GOLGA8K,
KCNK7, CABP4, C1QBP, SLITRK6, PIWIL1, BARHL2, ANKRD13C, GPR149, TACSTD2, TAPBPL, SPMIP6, HSPB9, GJA5, SPHK1, CXCL16, ORM2, ARAP2, RPS26, CA7, MS4A13, LOC122455342, GNMT, SYNE2, PTH, STX17,
BRINP3, PLAAT5, DNAAF6, KIAA1586, ERAP2, SLC15A5, FGFBP2, MPL, RPS27, EIF5, CAPN13, TSPAN8, LTB, DNAJC16, SERPINB7, NLRP8, MRC1, FKBP1B, MICU2, LITAFD, SDR42E2, ZMYND15, CCDC85A, LNPEP, CC2D2B,
INTS2, GPRC5A, MYH7B, BICDL1, TBC1D10C, DDX4, C17orf113, UBE2N, SLC28A1, TMT1B, HMGCLL1, GMNN, PADI4, SPATA6L, MAPK6, PARD6A, PSCA, MS4A15, ANKRD24, CCDC125, SETD6, NFIX, GPR162, CXCR4, RBM44,
RAB7B, ZNF831, SHROOM1, CAMP, RHOBTB1, PASK, ELAVL4, CDH22, CYP2U1, ABO, PMP2, OR14A2, TMEM191C, ATOH7, BCL2L15, EQTN, XKR8, PCDHGA11, VWA7, H3-7, OR6B1, C15orf62, TSNAXIP1, NIBAN3, TMCO2
